# CPC006 NCIH1694 6H-hli 373-10.0

Organism: Homo sapiens
Source: Enrichr library LINCS L1000 Chem Pert
Set type: genes differentially expressed after treatment with a drug or compound
Resource: https://clue.io/

Up-regulated or higher (120):
ACSBG1, ADAMTS8, AGER, ALDH3A2, ALG12, ALG8, AP1S1, ASAP2, ASB4, ATOSB, ATRAID, ATXN10, BAHCC1, CACNB2, CCR1, CFLAR, CHRNA2, COCH, COLGALT2, COPS7B, COPS8, COPZ1, COX7C, CPA1, CPD,
CSK, CYP2R1, DECR2, DGUOK, DMWD, DPF2, DPT, DVL1, DYNLT3, EI24, EPOR, EPS15, EPS8, ERAL1, ERG, FGFR3, GJD2, GM2A, GRK6, GSAP, GYG2, HDGFL3, HTR5A, HUNK, ICE1,
IGF2R, IGFALS, IGKC, IL15, IL16, IL27RA, IMPG1, ITCH, ITGA2B, ITGB3, ITGB4, JUN, KAZN, KCND3, KCNG1, KCNJ5, KDM4A, KLHDC8A, KPNA3, KRT4, LAT2, LDLRAP1, LDOC1, LEPR, LHFPL6,
LIMK1, LOC100508797, LPAL2, MACO1, MAP2K2, MAPRE3, MEIS3P1, MFNG, MTMR1, MTMR7, NBR1, NCR3, NEU2, NFIB, NOS2, NPHP4, NPM1, NPRL3, NR2F6, NR3C1, NR3C2, OCEL1, OR2B2, PATJ, PDPK1,
PGM5, PIP, PIP4K2A, PLIN3, PMPCA, PNLIPRP2, PODNL1, POU3F2, PRPSAP2, PTMA, RADX, RASA1, RHOV, RPS16, SHTN1, SPAG1, SPIDR, TCF3, TICAM1, TP53AIP1

Down-regulated or lower (124):
- CYP7B1 (cytochrome P450 family 7 subfamily B member 1)
- GTF3C5 (general transcription factor IIIC subunit 5)
- CCND3 (cyclin D3)
- CALM1 (calmodulin 1)
- GNAS (GNAS complex locus)
- DPYSL3 (dihydropyrimidinase like 3)
- ABLIM1 (actin binding LIM protein 1)
- DIAPH1 (diaphanous related formin 1)
- TWF2 (twinfilin actin binding protein 2)
- DAP (death associated protein)
- DAZAP1 (DAZ associated protein 1)
- DNAJC4 (DnaJ heat shock protein family (Hsp40) member C4)
- SSTR3 (somatostatin receptor 3)
- ADAM22 (ADAM metallopeptidase domain 22)
- ARL4D (ARF like GTPase 4D)
- ARRB2 (arrestin beta 2)
- C6orf120 (chromosome 6 open reading frame 120)
- CYLD (CYLD lysine 63 deubiquitinase)
- ACAA1 (acetyl-CoA acyltransferase 1)
- DAG1 (dystroglycan 1)
- RAB3GAP1 (RAB3 GTPase activating protein catalytic subunit 1)
- SOX11 (SRY-box transcription factor 11)
- RPL18 (ribosomal protein L18)
- NRBP1 (nuclear receptor binding protein 1)
- FCAR (Fc alpha receptor)
- JMJD6 (jumonji domain containing 6, arginine demethylase and lysine hydroxylase)
- ICAM3 (intercellular adhesion molecule 3)
- HSD17B11 (hydroxysteroid 17-beta dehydrogenase 11)
- AMDHD2 (amidohydrolase domain containing 2)
- CLK4 (CDC like kinase 4)
- HFE (homeostatic iron regulator)
- RPL39L (ribosomal protein L39 like)
- DCP1A (decapping mRNA 1A)
- EDNRB (endothelin receptor type B)
- DHRS2 (dehydrogenase/reductase 2)
- CCL5 (C-C motif chemokine ligand 5)
- SQOR (sulfide quinone oxidoreductase)
- GIT2 (GIT ArfGAP 2)
- GOSR1 (golgi SNAP receptor complex member 1)
- PSMD2 (proteasome 26S subunit ubiquitin receptor, non-ATPase 2)
- DDB2 (damage specific DNA binding protein 2)
- SPAG7 (sperm associated antigen 7)
- ZNF586 (zinc finger protein 586)
- TP53BP1 (tumor protein p53 binding protein 1)
- CHRNA5 (cholinergic receptor nicotinic alpha 5 subunit)
- PSPN (persephin)
- PLXNA1 (plexin A1)
- FBXO38 (F-box protein 38)
- PTPRK (protein tyrosine phosphatase receptor type K)
- EXO5 (exonuclease 5)
- AICDA (activation induced cytidine deaminase)
- CHD7 (chromodomain helicase DNA binding protein 7)
- ACAT1 (acetyl-CoA acetyltransferase 1)
- FKBP4 (FKBP prolyl isomerase 4)
- CBX8 (chromobox 8)
- HIRA (histone cell cycle regulator)
- CSTF2 (cleavage stimulation factor subunit 2)
- OR10J1 (olfactory receptor family 10 subfamily J member 1)
- DMAC2L (distal membrane arm assembly component 2 like)
- ZMYM2 (zinc finger MYM-type containing 2)
- ATXN3L (ataxin 3 like)
- SLC22A1 (solute carrier family 22 member 1)
- CDV3 (CDV3 homolog)
- SGCB (sarcoglycan beta)
- GOLPH3L (golgi phosphoprotein 3 like)
- CCDC33 (coiled-coil domain containing 33)
- HCN2 (hyperpolarization activated cyclic nucleotide gated potassium and sodium channel 2)
- COL8A1 (collagen type VIII alpha 1 chain)
- SUV39H1 (SUV39H1 histone lysine methyltransferase)
- SLC19A4P (solute carrier family 19 member 4, pseudogene)
- EED (embryonic ectoderm development)
- ZSWIM1 (zinc finger SWIM-type containing 1)
- IKBKE (inhibitor of nuclear factor kappa B kinase subunit epsilon)
- C3 (complement C3)
- STAT5B (signal transducer and activator of transcription 5B)
- TRMT5 (tRNA methyltransferase 5)
- RFX5 (regulatory factor X5)
- DNAH17 (dynein axonemal heavy chain 17)
- PUM2 (pumilio RNA binding family member 2)
- TOMM70 (translocase of outer mitochondrial membrane 70)
- LPGAT1 (lysophosphatidylglycerol acyltransferase 1)
- KLHL21 (kelch like family member 21)
- GRB10 (growth factor receptor bound protein 10)
- NOSIP (nitric oxide synthase interacting protein)
- BCL2L1 (BCL2 like 1)
- ASS1 (argininosuccinate synthase 1)
- CAPN1 (calpain 1)
- PLXDC1 (plexin domain containing 1)
- OXA1L (OXA1L mitochondrial inner membrane insertase)
- DNAH9 (dynein axonemal heavy chain 9)
- TNFRSF4 (TNF receptor superfamily member 4)
- HIKESHI (heat shock protein nuclear import factor hikeshi)
- GNA12 (G protein subunit alpha 12)
- GP2 (glycoprotein 2)
- ANKRD10 (ankyrin repeat domain 10)
- CST5 (cystatin D)
- ARID3B (AT-rich interaction domain 3B)
- JADE2 (jade family PHD finger 2)
- PVRIG (PVR related immunoglobulin domain containing)
- CEP85 (centrosomal protein 85)
- TASOR2 (transcription activation suppressor family member 2)
- EVL (Enah/Vasp-like)
- HHLA1 (HHLA1 neighbor of OC90)
- AKT3 (AKT serine/threonine kinase 3)
- ANKRD55 (ankyrin repeat domain 55)
- CEP83 (centrosomal protein 83)
- DHX34 (DExH-box helicase 34)
- BET1 (Bet1 golgi vesicular membrane trafficking protein)
- ARID5B (AT-rich interaction domain 5B)
- ATXN7L1 (ataxin 7 like 1)
- NALF2 (NALCN channel auxiliary factor 2)
- STX1A (syntaxin 1A)
- FLOT1 (flotillin 1)
- HEG1 (heart development protein with EGF like domains 1)
- FMO2 (flavin containing dimethylaniline monoxygenase 2)
- ABCD2 (ATP binding cassette subfamily D member 2)
- ACTN2 (actinin alpha 2)
- KIF14 (kinesin family member 14)
- HAUS5 (HAUS augmin like complex subunit 5)
- C12orf43 (chromosome 12 open reading frame 43)
- EML3 (EMAP like 3)
- COL9A2 (collagen type IX alpha 2 chain)
- SORBS3 (sorbin and SH3 domain containing 3)
- DAB1 (DAB adaptor protein 1)
